CPC017 A375 6H-emetine-10.0
Homo sapiens, Enrichr library LINCS L1000 Chem Pert

Set type: genes differentially expressed after treatment with a drug or compound
Resource: https://clue.io/

Up-regulated or higher (120):
- INKA2 (inka box actin regulator 2)
- DNAAF2 (dynein axonemal assembly factor 2)
- BPESC1 (blepharophimosis, epicanthus inversus and ptosis candidate 1)
- KLHL21 (kelch like family member 21)
- CEACAM1 (CEA cell adhesion molecule 1)
- JPT2 (Jupiter microtubule associated homolog 2)
- EN2 (engrailed homeobox 2)
- FER (FER tyrosine kinase)
- HDC (histidine decarboxylase)
- SZRD1 (SUZ RNA binding domain containing 1)
- IPO13 (importin 13)
- DCT (dopachrome tautomerase)
- ECEL1 (endothelin converting enzyme like 1)
- AURKA (aurora kinase A)
- BAIAP2 (BAR/IMD domain containing adaptor protein 2)
- REG1CP (regenerating family member 1 gamma, pseudogene)
- GIN1 (gypsy retrotransposon integrase 1)
- BMP10 (bone morphogenetic protein 10)
- HOXA10 (homeobox A10)
- P4HA2 (prolyl 4-hydroxylase subunit alpha 2)
- CHD8 (chromodomain helicase DNA binding protein 8)
- H2BC4 (H2B clustered histone 4)
- DGCR11 (DiGeorge syndrome critical region gene 11)
- GPR107 (G protein-coupled receptor 107)
- ODR4 (odr-4 GPCR localization factor homolog)
- UTP14A (UTP14A small subunit processome component)
- PAIP1 (poly(A) binding protein interacting protein 1)
- GUF1 (GTP binding elongation factor GUF1)
- MAMLD1 (mastermind like domain containing 1)
- CARMIL1 (capping protein regulator and myosin 1 linker 1)
- RHOV (ras homolog family member V)
- LAP3 (leucine aminopeptidase 3)
- ERAP1 (endoplasmic reticulum aminopeptidase 1)
- CD44 (CD44 molecule (IN blood group))
- RAD50 (RAD50 double strand break repair protein)
- ATP6V0E2 (ATPase H+ transporting V0 subunit e2)
- ATPAF2 (ATP synthase mitochondrial F1 complex assembly factor 2)
- HOMER2 (homer scaffold protein 2)
- DUSP1 (dual specificity phosphatase 1)
- CYP51A1 (cytochrome P450 family 51 subfamily A member 1)
- EIF1AX (eukaryotic translation initiation factor 1A X-linked)
- FMO2 (flavin containing dimethylaniline monoxygenase 2)
- ATP1A1 (ATPase Na+/K+ transporting subunit alpha 1)
- COPZ2 (coat protein complex I subunit zeta 2)
- ARHGAP35 (Rho GTPase activating protein 35)
- XPNPEP2 (X-prolyl aminopeptidase 2)
- CENPF (centromere protein F)
- FAM174C (family with sequence similarity 174 member C)
- KIF20A (kinesin family member 20A)
- BAP1 (BRCA1 associated deubiquitinase 1)
- C1orf116 (chromosome 1 open reading frame 116)
- CREB1 (cAMP responsive element binding protein 1)
- GZMA (granzyme A)
- EVL (Enah/Vasp-like)
- CCL25 (C-C motif chemokine ligand 25)
- IL13RA1 (interleukin 13 receptor subunit alpha 1)
- ZNF287 (zinc finger protein 287)
- XBP1 (X-box binding protein 1)
- RAC2 (Rac family small GTPase 2)
- CCND2 (cyclin D2)
- CD6 (CD6 molecule)
- DYSF (dysferlin)
- HNF4G (hepatocyte nuclear factor 4 gamma)
- HTATSF1 (HIV-1 Tat specific factor 1)
- B4GALT4 (beta-1,4-galactosyltransferase 4)
- PWP1 (PWP1 homolog, endonuclein)
- FRY (FRY microtubule binding protein)
- ARID5B (AT-rich interaction domain 5B)
- CCDC59 (coiled-coil domain containing 59)
- ALDH7A1 (aldehyde dehydrogenase 7 family member A1)
- CSNK2A1 (casein kinase 2 alpha 1)
- CLDN7 (claudin 7)
- GYPA (glycophorin A (MNS blood group))
- ABCC6 (ATP binding cassette subfamily C member 6)
- GATA4 (GATA binding protein 4)
- DGKA (diacylglycerol kinase alpha)
- EI24 (EI24 autophagy associated transmembrane protein)
- NXT1 (nuclear transport factor 2 like export factor 1)
- ADAMTS7 (ADAM metallopeptidase with thrombospondin type 1 motif 7)
- DMWD (DM1 locus, WD repeat containing)
- DCLK1 (doublecortin like kinase 1)
- LPGAT1 (lysophosphatidylglycerol acyltransferase 1)
- EHD2 (EH domain containing 2)
- CEP57 (centrosomal protein 57)
- GALNS (galactosamine (N-acetyl)-6-sulfatase)
- HABP4 (hyaluronan binding protein 4)
- BCLAF1 (BCL2 associated transcription factor 1)
- PPIL2 (peptidylprolyl isomerase like 2)
- TLCD3A (TLC domain containing 3A)
- KIF5C (kinesin family member 5C)
- EN1 (engrailed homeobox 1)
- UBQLN2 (ubiquilin 2)
- CDK10 (cyclin dependent kinase 10)
- RC3H2 (ring finger and CCCH-type domains 2)
- TCERG1 (transcription elongation regulator 1)
- LIPA (lipase A, lysosomal acid type)
- ADAM11 (ADAM metallopeptidase domain 11)
- B4GALT1 (beta-1,4-galactosyltransferase 1)
- PRKAR1B (protein kinase cAMP-dependent type I regulatory subunit beta)
- CLDN15 (claudin 15)
- TCF3 (transcription factor 3)
- LRPAP1 (LDL receptor related protein associated protein 1)
- SYK (spleen associated tyrosine kinase)
- AMDHD2 (amidohydrolase domain containing 2)
- FGF6 (fibroblast growth factor 6)
- DHRS12 (dehydrogenase/reductase 12)
- CCR2 (C-C motif chemokine receptor 2)
- ARIH1 (ariadne RBR E3 ubiquitin protein ligase 1)
- CA14 (carbonic anhydrase 14)
- UBTD1 (ubiquitin domain containing 1)
- CACNG5 (calcium voltage-gated channel auxiliary subunit gamma 5)
- ARHGAP33 (Rho GTPase activating protein 33)
- TAF1A (TATA-box binding protein associated factor, RNA polymerase I subunit A)
- UGGT1 (UDP-glucose glycoprotein glucosyltransferase 1)
- GLP2R (glucagon like peptide 2 receptor)
- DLAT (dihydrolipoamide S-acetyltransferase)
- CALU (calumenin)
- ELF5 (E74 like ETS transcription factor 5)
- C11orf71 (chromosome 11 open reading frame 71)
- PRCP (prolylcarboxypeptidase)

Down-regulated or lower (95):
ACTL7A, ADCK2, ALDH9A1, ALDOA, APC2, APOC4, ARHGAP25, ATP6V0A1, CALR, CBFA2T2, CD81, CDHR1, CENPC, CLASP2, CLEC1B, CLTA, COPB2, CREB1, CRYBB1, CSF2RA, CTDP1, CTSD, CUL4B, CUL9, CYP1A2,
DKC1, DNAJB1, DNAJC7, DNPH1, DOCK6, DTNB, EGFR, ELP4, EML3, EP300, EPHA4, EPOR, EPS15, FAM53B, FERMT2, FH, FRMPD4, FRS2, FZD9, G3BP2, GABRR2, GAPDH, GRID2, GTF3A, HFE,
HMOX1, HSP90B1, HSPA13, HSPH1, IDUA, IFNA14, IFT122, IGF2R, IGHM, IL12A, IL17RC, INO80B, ITGA4, ITIH4, ITPK1, KCNK7, KLHL27, LAMP2, LHX1, LINC00574, LINC01565, LRTM1, MELK, MPP3, NAV2,
NRSN2, NTRK2, OGT, OSBPL7, OXCT1, P2RY2, PLA2G2E, PLXNB2, PLXNC1, POU4F3, PRDM2, PSG3, RAB14, RFX5, SPATA6, SYNRG, WASHC3, WDTC1, ZCCHC24, ZNF407
